Organism: Homo sapiens
Source: Harmonizome dataset LINCS L1000 CMAP CRISPR Knockout Consensus Signatures
Set type: gene perturbation
Association: gene-gene associations by differential expression of gene A following perturbation of gene B
Measurement: gene expression by L1000 assay

Increased expression (250):
SIRT3 PUF60 IFITM1 RPS4Y1 CHEK2 JCHAIN LGALS13 EIF1AY CASP10 IFITM2 IGFBP2 OLFM4 TSPAN8 TNNT1 SPON1 H1-0 GIMAP4 DLK1 NTRK2 GSTT1 CEACAM5 KDM5D SLC26A3 GIMAP6 ANXA6
COL1A2 RNASE6 COL3A1 CLIC5 IFITM3 AKR7A2 DACH1 OIP5 ZDHHC6 EPHB2 CPA3 DHCR24 MB CXCL12 IL27RA NMU PAK1 CSGALNACT1 AKR7A3 NBL1 ACP5 SORD TMEM38B FABP7 FCER1A
EIF5A CDC20 FABP1 CYBRD1 SERPINB9 TM6SF1 DHRS11 BIRC5 AURKB MSLN COL4A3 TARP GPR183 HBB TBL1XR1 GPM6A ID1 OTULINL SPAG16 GGH MYBPC1 NES KRT18 PRUNE2 CEACAM7
SCNN1A PRKDC LRRC17 B3GNT1 ADD3 PCP4 ARNT2 PCSK1 ASNS ACTA1 LMNB1 PRIM1 CEP55 KIF11 WT1 LSM2 FAM171A1 DNASE1L3 TADA2A ACE2 DLGAP5 RFC2 SLC22A4 MXRA7 ITM2C
ALCAM NUP85 POLE2 SUB1 MALL CRIP1 CLCA1 SMCO4 IMPA2 DHCR7 GLO1 ACAT2 HLA-DQA1 GOLM1 ALDH1A2 IGFBP4 C8orf33 RAPGEF5 MYL1 CCNA2 NEK2 EPHX2 PCK2 BIN1 SELENOP
LUM MAP2K6 CPS1 TRAT1 P3H2 PSRC1 RAD54B TEAD4 SLC2A4RG KLHL41 RNASEH2A MTMR11 MYB ARG2 FTO RETREG1 GIPC2 SRD5A1 IL15 FBLN5 ARID4A RNASE1 SLC35A5 TNNC1 MCM6
CDH17 DIRAS3 TRIP13 TCF21 CBR4 SHMT2 THYN1 ECI2 SIGIRR HGSNAT SULT1B1 CCNB2 ACSL5 CTNND1 SI OVOL2 DPYSL3 NPM3 KIF15 NTS ACTC1 CDC6 LAPTM5 CSRP3 SUCLG2
CIT POLG2 TSPAN7 SORL1 NEIL3 MYH2 ST6GALNAC5 LGALS1 SELENBP1 PTPRN2 CYC1 RAB40B VCAM1 NR2F1 PSPH MSMB HAUS4 MIPEP MYOT LAPTM4B IL10RB ARL3 PSAT1 MARCHF8 NDRG3
SLC37A4 TRMT5 STON1 ASH2L TTN ERLIN2 MYCL SRGN AP2A2 GPA33 CASP8 CDH1 ID4 A2M APOBEC3B CHKB AOC1 GCAT RRM1 PRR5L ASF1B MCM5 ZDHHC4 CDC42EP4 TTK
TM9SF3 PTH2R GINS2 SAMSN1 EIF4EBP1 AAGAB RFC5 FOXM1 NIPSNAP2 IMPDH2 TRIM36 ESRP1 ATP8A1 MARCKSL1 LGR5 SPINT2 SLC39A4 AQP3 FRZB RCBTB2 ARMCX2 MYL2 ANG NLRP2 SLC17A3

Decreased expression (250):
XIC, S100A9, GAPDH, S100A8, APOD, CXCL8, KRT23, MMP9, PERP, KRT14, COL15A1, MIR22HG, HSPA1A, PLOD2, TNC, SERPINB2, GPNMB, SCGB2A2, GOLGA8A, TCN1, TFPI2, CA12, G0S2, PLIN1, PLXNA1,
TIMP3, MFAP5, ACSL1, ADM, IRS1, POLR2D, TRIM29, CAV1, LAMB1, GADD45A, JMJD6, MYO1B, NBPF10, CAV2, IER5, RPS27L, SFRP1, NEAT1, ADIPOQ, IPO13, TNFRSF10B, PAX5, AKR1C2, AREG, PROM1,
KANK1, FOXD1, FABP4, ROBO1, HP, SAMD4A, SLC20A1, WASL, ASAP2, HMOX1, BASP1, MITF, SLC25A6, ACKR3, DYNLL1, AZGP1, INA, PPP1R1A, PEG10, CCL19, TNFRSF12A, SOX4, MGLL, CTSD, S100A11,
NRCAM, BTG1, L1CAM, PKD1P1, CALD1, TBC1D9, AKR1C1, DST, GNG11, SAFB2, AMIGO2, STC1, IGSF3, FNDC3B, MAPK8IP3, NPIPA1, CNTN1, MAFB, CRISP3, MMD, BEX1, BTF3P11, SLC31A2, RND3, MEIS2,
ZRSR2, DAAM1, INSM1, PRKAR2B, DDX3X, FTH1, ATP2B2, HSP90AA1, MEIS1, MICAL1, AQP5, ADCY1, ANGPT1, ZNF91, LRRFIP1, SLC6A14, DNAJC6, GALNT14, RAB9A, CST1, USP9X, DDX21, DSP, CST4, KYNU,
PLPPR4, CSRP2, DNMT3A, SERPINF1, MAP1LC3B, NT5E, CAMP, SLC38A1, TGFBR2, TASOR2, GEM, ANKRD12, PFKFB3, FADS3, CIDEC, UCP2, RNF44, PRRC2C, IGF2R, KRT17, CUX1, EXOSC4, ITIH5, IL1RN, NDRG1,
BCL2A1, ARHGEF12, CNOT4, S100A7, PRNP, CTSA, PHACTR1, NVL, CDKN1A, CARMIL1, GLA, ATP6V1F, SERPINE1, SCD5, PCOLCE2, PSCA, RIPK2, F3, PHF1, SUSD6, SLC39A6, EGR1, CITED2, MDM2, USP3,
TGFBR3, PMAIP1, CD14, CADM1, GOLGA4, GULP1, REXO2, MPDZ, KLK11, DEFB1, SNAI2, NOTCH2NLA, LARP1, COL7A1, BRD2, PRB1, IRS2, ADAMTS1, ELF4, MBD2, DBN1, ZMAT3, MFSD1, SGK1, KDM6A,
SLC75A1, UBR2, PHLDA3, TSPO, TOX3, SWAP70, ZC3HAV1, CEL, IL1B, ST3GAL1, MAOA, PNN, SYNGR3, SRPRB, THBS1, HK2, PRB4, ANGPTL4, PPL, IGHMBP2, SERPINA5, TSC22D2, CDSN, DDIT3, CEBPB,
TENT5A, SNRNP70, CDV3, MX2, ADH1B, NOTCH1, BBX, MCM2, TFRC, FLNA, TWIST1, GAS1, RGS16, C14orf132, ZFC3H1, LUC7L, DUSP10, STS, TUBB2A, C3, SETBP1, PIP, SLPI, MYCN, CA6

Gene set: SIDT1
Link: https://ncbi.nlm.nih.gov/gene/54847
